# SMCX Adult Pre-Frontal Cortex Knockout GSE74630

Organism: Mus musculus
Source: Enrichr library RNA-Seq Disease Gene and Drug Signatures from GEO
Set type: genes differentially expressed between conditions of a GEO RNA-seq study
Resource: http://www.ncbi.nlm.nih.gov/geo/

Up-regulated or higher (497):
Tmeff2, Camk2d, Cd81, Syngr3, Ndufa3, Ip6k1, Dagla, Gm10073, Nos1, Cnrip1, Gpd1, Entrep2, Adgra1, Ftl1, Ltbp4, Col6a1, Arhgap27, Hap1, Islr2, Gnb2, Arhgef25, Atf6b, Rnf112, Doc2a, Wdr6,
Cmip, Wnk2, Zfp532, Ephb6, Nrxn2, Nectin1, Eif4a1, Gprasp2, Trim9, Rab1b, Slc7a14, Syt17, Ptprs, Atg9a, Igsf8, Spryd3, Myl4, Il11ra1, Dlg4, Jph4, Atp6v0c, Celf3, Ndufa8, Sdk2, Tubb4a,
Disp2, Nsmf, Baiap2, Myl12b, Usp11, Apoe, Uba52, Fxyd6, B3gat1, Sptbn2, Akr1a1, Pcsk1n, Sdc3, Cotl1, Cavin3, Ap2m1, Cacng8, Plcxd1, Ccl27al, Scamp5, Sult4a1, Ppp2r1a, Tmem179, Chd3, Rps23,
Rtl8a, Zmym3, Ndrg4, Syn1, Tmem132a, Slc7a8, Clstn1, Clip2, Sh3bp1, Tagln3, Ap2a2, Zdhhc22, Lrp1, Slc4a3, Zfp423, Fam163b, Ak5, Chd5, Speg, Mapre3, Rpl19, Rps15, Ptprn, Clip3, Fads2,
Svop, C1qtnf4, Selenow, Sez6l, Rab26, Nr4a1, Ehmt2, Dusp26, Phf24, Jund, Aatk, Gapdh, Med24, Elfn2, Gnas, Ryr1, Mast1, Fkbp8, Itm2c, Rimklb, Kmt2d, Galnt9, Zmiz1, Celf5, Adgrl1,
Tuba1b, Cacnb3, Gm4149, Zmynd8, Lmtk3, Gm4366, Basp1, Sez6, Gpi1, Spock2, Arhgap23, Mdh2, Nptx2, Trim66, Eml2, Cst3, Prnp, Pcdh1, Stum, Etv5, Rplp0, Atp5po, Ripor1, Ubb-ps, Prrc2a,
Chrm1, Shisa4, Vgf, Nyap1, Ogdhl, Wdr1, Apba2, Rps2, Syngap1, Plxna1, Dkk3, Gm9843, Hspa1b, D630045J12Rik, Ddr1, Fmnl1, Ccn3, Pnma8b, Igfbp4, Sirpa, Uqcr10, Agap3, Npdc1, C1ql3, Celf6,
Slc17a7, Ldha, Sh2b1, Ergic1, Srrm3, Tmem59l, Hdac11, Pea15a, Icam5, Tbc1d24, Ubb, Syngr1, Mgrn1, Gpc1, Srebf2, Iqsec2, Prkcz, Nptxr, Snrnp70, Pitpnm1, Cox8a, Stxbp1, Slc25a22, Slc6a17, Slc7a4,
Rin1, Porcn, Dalrd3, Kif1a, Slc8a2, Sprn, Obscn, Bex3, Mef2d, Ccdc85c, Mapk3, Dnah1, Atn1, Pitpnm2, Cx3cl1, Acta1, Sv2a, Cnot12, Kcnc4, Celsr2, Syp, Rhob, Clstn3, Hr, Celsr3,
Prkcg, Atp5mc3, Klc1, Uchl1, Gm29216, Gng3, Ncor2, Dnm1, Ntrk2, Rapgefl1, Sema4a, Casz1, Mpp2, S100a6, Gm20683, Slit1, Snap47, Thy1, Shank1, Tmem178, Ggt7, Tubb5, Syt11, Pnck, Lgi3,
Unc5a, Matk, B430305J03Rik, Slc12a5, Rps12-ps3, Araf, Arhgap1, B4galnt4, Kcna6, Pagr1a, AC152063, Numbl, Rps5, Arhgdia, Agrn, Fscn1, Nrsn2, Rtl8b, Tenm2, Plpp3, Csmd1, Plch2, Epha10, Ca11, Madd,
Atp1a3, Tuba1c, Dlgap1, Mt3, Actn4, Stmn3, Gcn1, Smim1, Pgrmc1, Oaz2, Pcnx3, Chrd, Bsn, Csmd2, Serf2, Eno1, Rps4l, Map3k12, Siae, Myl6, Gpr162, Rpl8, Sncb, Tubb3, Mtch1,
Ly6h, Gas7, Hrk, Kcnt1, Ppia, Nptx1, Stub1, 4930447C04Rik, Rps21, Mtfp1, Ncan, Retreg2, Arnt2, BC034090, Sbf1, Apbb1, Igsf9b, Fasn, Tle5, Plxnb2, Phldb1, Ahdc1, Grik5, Gal3st3, Rpl28,
Lrrn2, Gaa, Aplp1, Dlgap4, Celf4, Trank1, Ptms, Pja1, Adgrb2, Trappc9, Atp5mg, Dgkz, Atp6v0e2, Atxn2l, Camk2a, Cnih2, Synj2, Shisa7, Epn1, Tubb2b, Mgst3, Npcd, Ptov1, Sgta, Mlf2,
Pmm1, Faim2, Pgam1, Pacsin1, Creb5, Cabin1, Syt7, Kcnf1, Cul7, Ncdn, Rhbdd2, Srrm2, Scaf1, Acot7, Npr2, Leng8, Grm2, Bcl9l, Ndn, Sgsm1, Marcksl1, Tmem94, Rpl18a, Slc16a11, Aldoa,
Zdbf2, Ctnnd2, Sh3glb2, Pld3, Amn, Gpr137, Bex1, Nrip3, Dctn1, Rusc2, Il34, Rhbdl1, Med25, Eno2, Fjx1, Efhd2, Wbp2, Hid1, Mpped1, Eef1a2, Ubc, Rtl6, Srcin1, Hpcal4, Usp5,
Kcnj4, Ap2s1, Gm12715, Syt5, Prkar1b, Gstp1, Cfl1, Egr3, Olfm1, Strn4, Stac2, Tubb2a, Sst, Rasal1, Phlda3, Hk1, Crtc1, Adam11, Snhg11, Thra, Cpne6, Cox6a1, Bcan, Ccl27a, Acap3,
Khdrbs3, Jun, St8sia5, Kcnd3, Plekha7, Rph3a, Pcbp4, Sobp, Slc4a8, Pfkl, Tmem151a, Pkm, Tuba1a, Cic, Cpne7, Mtcl2, Grina, Rimbp2, Stx1a, Tmem191, Dact2, Nsg2, Mical2, Cck, AC149090,
Gm10076, Rusc1, Lingo1, Nnat, Farp1, Rasgrf1, Slc30a3, Pacs1, Hivep3, Crip2, Pcdh10, Cdk5r2, Mmp17, Gramd1a, Atp1b2, Tmsb10, Plppr2, Maged1, Zer1, Cdip1, Clu, Slc22a17, Mllt11, Cpt1c, Brinp2,
Pde4a, Ints1, Ap2a1, Caly, Fam131a, Cbarp, Trim71, Dtx3, Arhgap33, Actb, Rundc3a, Snrpa, Tkt, Pianp, Sh3rf1, 2610005L07Rik, Zfr2, Nell2, Mrpl41, Rtn4r, Pcdhgc5, Gpr62

Down-regulated or lower (496):
Bltp1, Jcad, Btbd8, Aak1, Abi2, Actr2, Adam22, Adam23, Adcy1, Adcy5, Aff4, Agtpbp1, Ahcyl1, AI593442, Akap11, Akap5, Akap6, Akap9, Akt3, Ank2, Ank3, Ankib1, Ankrd12, Ano3, Apc,
Aplp2, App, Arap2, Arf3, Arhgap20, Arhgap32, Arhgap35, Arhgap5, Arhgef12, Arhgef9, Arpp21, Ash1l, Nat8l, Atp1a2, Atp1b1, Atp2a2, Atp2b1, Atp2b2, Atp5f1a, Atp5f1b, Atp6v1a, Atp8a1, Atrn, Atrnl1, Atrx,
Atxn1, AW822252, Baz1b, Bcl11b, Birc6, Bmpr2, Bptf, Braf, Brwd1, Btbd3, Cabp1, Cacna1e, Cacna1i, Cacna2d1, Cacnb4, Cadm2, Cadps, Cadps2, Calm1, Calm2, Calm3, Camk1d, Camk2b, Camk2g, Camk2n1,
Camk4, Camkk2, Camsap2, Canx, Caprin1, Cbx5, Ccni, Cdc42bpa, Cdc50a, Cdk14, Cdk17, Cdk5r1, Cdkl5, Cds2, Celf2, Chd4, Chn1, Ckap5, Clasp2, Clcn3, Cltc, Cnksr2, Cnr1, Cntn1, Col1a1,
Col1a2, Cpeb4, Cplx1, Cplx2, Crebrf, Csde1, Ctsb, Cyld, Nopchap1, D430041D05Rik, D5Ertd579e, Dact3, Dclk1, Ddn, Ddx3x, Ddx5, Ddx6, Dennd5a, Dgkb, Dlg1, Dlg2, Dlgap3, Dmxl2, Dnaja1, Dock3,
Dpp10, Dpp8, Dpysl2, Dst, Dync1h1, Dync1li2, Dynll2, Dzank1, Eef1a1, Eif4a2, Eif4b, Eif4g2, Eif5, Elmod1, Enc1, Enpp2, Epb41l3, Epha4, Eps15, Erc2, Etnk1, Fam168b, Fam171b, Fat3, Fem1b,
Fgd4, Fnbp1l, Foxo3, Frrs1l, Fut9, G3bp2, Gabbr1, Gabra1, Gabrb2, Gad1, Gad2, Gcc2, Ghitm, Glg1, Glrb, Gls, Glul, Gm15459, Gm17131, Gm17132, GM21798, Gm42669, Gm42927, Gm45038, Gnal,
Gnb1, Gng7, Gpm6a, Gpm6b, Gpr158, Gpr88, Gprasp1, Gria1, Gria2, Grin2a, Grin2b, Grm5, Gsk3b, Hba-a2, Hbb-bs, Hdlbp, Hectd1, Herc1, Herc2, Hivep2, Hmbox1, Hnrnpa3, Hnrnph1, Hnrnpu, Hnrnpul2,
Hpca, Hsp90aa1, Hsp90ab1, Hsp90b1, Hspa12a, Hspa4, Hspa4l, Hspa8, Hsph1, Huwe1, Hycc2, Igfbp5, Impact, Inf2, Ipo7, Iqsec3, Itgav, Itpr1, Ivns1abp, Kalrn, Kbtbd11, Kcna1, Kcna2, Kcnb1, Kcnc1,
Kcnh5, Kcnh7, Kcnq3, Kidins220, Kif1b, Kif5a, Kif5b, Kif5c, Kifap3, Klc2, Klf9, Lars2, Lmtk2, Lpgat1, Lrrc17, Lrrc58, Lrrc8b, Luzp2, Lzts3, Macf1, Map1a, Map1b, Map2, Map4, Map7d2,
Mapk1, Mapk10, Mapk9, Marf1, Matr3, Mbnl2, Mbp, Mdh1, Med13, Med23, Mef2a, Mef2c, Mib1, Morf4l1, Mprip, mt-Atp6, mt-Atp8, mt-Co1, mt-Co2, mt-Co3, mt-Cytb, mt-Nd1, mt-Nd2, mt-Nd4, mt-Nd5,
Mtpn, Mycbp2, Myh10, Myo5a, Myo9a, Myt1l, Nap1l1, Napb, Nbea, Ncald, Nckap1, Ndrg3, Nedd4, Nefl, Negr1, Neto2, Nf1, Nptn, Nr1d2, Nrgn, Nrsn1, Nsd1, Nsd2, Nsf, Ntm,
Nucks1, Nucleolin, Ociad1, Oga, Ogfrl1, Opcml, Osbpl8, Oxct1, Oxr1, Pafah1b1, Pafah1b2, Pcdh7, Pclo, Pcm1, Pcmtd1, Pde10a, Pde1b, Pdp1, Peg3, Penk, Pex5l, Pfn2, Pgm2l1, Phactr1, Pi4ka,
Pja2, Plcb1, Plcxd2, Plec, Plp1, Ppm1a, Ppm1l, Ppp1cb, Ppp1r16b, Ppp1r1b, Ppp1r9a, Ppp1r9b, Ppp2ca, Ppp3ca, Ppp3cb, Ppp3r1, Prepl, Prkacb, Prkar1a, Prkca, Prkcb, Prkce, Prrc2c, Psap, Psd3,
Psip1, Pten, Ptgds, Ptn, Ptpn4, Ptprd, Ptprt, Pum2, Purb, Qki, Rab11fip4, Rab3c, Rab3gap1, Rab6a, Rab6b, Rabep1, Ralgapb, Ranbp2, Rasal2, Rasd2, Rasgrf2, Rasgrp1, Rb1cc1, Rbfox1, Rbm39,
Rc3h2, Reps2, Rgs7bp, Rims1, Rmnd5a, Rnf14, Rock2, Rora, Rps3, Rragd, Rtn4, Ryr2, Sacs, Sbno1, Scamp1, Scd2, Scn1a, Scn1b, Scn2a, Scn2b, Scn4b, Scn8a, Scrn1, Scrt1, Sec14l1,
Secisbp2l, Serbp1, Serinc1, Set, Setd7, Sf3b1, Sgk1, Shank3, Sipa1l1, Skil, Slc1a2, Slc24a2, Slc38a2, Slc38a6, Slc39a10, Slc4a4, Slc6a1, Slmap, Smarca2, Smarcc2, Smg1, Snap25, Snn, Snrpn, Sod2,
Son, Sort1, Spag9, Sparcl1, Spin1, Spock1, Spock3, Spred1, Sptan1, Sptb, Sptbn1, Srpk2, St13, Stmn1, Strbp, Strn, Sv2b, Syne1, Syt1, Taok1, Tax1bp1, Tcaf1, Tcf20, Timm22, Tln2,
Tmem106b, Tmem132b, Tmem72, Tmod2, Tmx4, Tnks2, Tomm20, Tomm70a, Trim2, Trim37, Trim44, Trip12, Tsc22d1, Tsnax, Ttbk2, Ttc3, Ttll7, Ttyh1, Tulp4, Ube2d3, Ube3a, Ubr3, Ubr5, Uhmk1, Unc80,
Usp32, Usp33, Usp34, Usp9x, Utp14b, Vdac1, Vps13b, Ywhae, Ywhaz, Zbtb18, Zbtb20, Zeb2, Zfp101, Zfp365, Zfp488, Zfp644, Zfr, Zfp106, Zfp148, Zfp638, Zyg11b

Study: GSE74630
